# Human brain (front cortex) 82 years vs 100 years GSE53890 aging:231

Organism: Homo sapiens
Source: Enrichr library Aging Perturbations from GEO
Set type: genes differentially expressed between older and younger samples
Resource: http://www.ncbi.nlm.nih.gov/geo/

Up-regulated or higher (229):
NEFL, LOC100288656, WSB2, SLC37A2, NECAB1, VAMP2, PVALB, GDF2, SSBP3, COX6A2, FAM107A, MEST, KANK3, GABBR2, LINC01116, MT1M, CLSTN3, CXCL2, FHOD3, MEG8, CORO6, ZDHHC11, PLSCR4, C2orf80, CDH18,
PNMA8A, TMEM14B, FABP5, SH2B2, TBC1D24, LOC101928307, IARS1, MAP1S, ARMC5, NNMT, CALM3, TTC7B, RGS1, CTHRC1, PEX11G, STAG3L2, NUTM2F, GABARAPL1, FOS, LOC100190986, WBP2, VAMP1, MIR663AHG, SLC39A12, BMS1P2,
FADS1, FABP7, LOC100506076, SNORD114-3, F3, LOC440983, MGC12488, LOC284379, S100P, CP, RAB3A, PROP1, ANKRD35, QPCT, CNTNAP2, NAP1L5, ANKRD20A11P, FOSB, NABP2, MT-ND6, H3-3B, ATOSA, BAALC, GPX3, ATP1B2,
LOC100509093, CIT, PDLIM1, AMZ2, ACYP2, ANXA6, ABCA7, GADD45A, ITGB4, BRI3BP, SELE, RPH3A, AP1G2, ARHGEF1, YWHAE, CHI3L1, SEPTIN3, SLCO1C1, NPIPA1, PMP2, LOC91450, NRN1, IDH2, C1R, EDN1,
TRIM47, LOC100507197, YY2, KCND3, H2AC19, ACKR1, RAPGEF4, ZNF511, NPIPB5, DDIT4, CXCL8, RBM3, ZNF786, NCR3LG1, JSRP1, ZSWIM9, RPS26, XRCC2, MED15, CNN3, CHURC1, WIF1, STMN2, ZNF385A, TMBIM1,
OPHN1, LOXHD1, TNFRSF6B, CCN2, PKD1P1, LOC100287081, LOC100289333, LOC388780, GMPR, LOC100507328, TNS2, MALAT1, RFPL1S, CD93, NEFH, NPIPB3, IL33R, APLNR, FLJ45482, APOLD1, GNG13, LINC01094, SOX9, LOC100507630, NAE1,
GYG2, LOC100505937, NME5, KIF5A, CPLX1, CD163, MOAP1, FKSG49, PSD2, PEG3-AS1, ABCC8, RASEF, DTNA, HMHB1, CPNE9, MIR9-2HG, LINC00632, LINC00537, TUBB2B, ANO8, CYP1B1, CCN1, LYRM9, LOC399491, CFHR1,
VGF, FKBP5, CSF3, PLEKHN1, ANKRD20A9P, SOD2, CDR1, CARMIL3, ACOT2, IFITM1, EBF4, NPIPB15, ANKRD36, PHYHD1, ANKRD36B, SLC13A5, RYR3, ZNF808, CREG2, TMIGD2, SIGLEC12, NAT16, OSGIN1, NME7, FAM93B,
CXCL1, HILPDA, LOC101927526, TUBB4A, CAMK2G, KIAA0894, IQCC, ID2B, MDH1, CACNA1A, LOC100510495, ADGRG1, NT5C3A, GFAP, CCDC185, PCSK1, NAMPT, SLC18B1, DLG4, ZFP36, ARHGEF25, TTC19, DBI, GTF2H3, DMRTA1,
S100A8, RARA, SERPINA3, TIMP1

Down-regulated or lower (370):
GLCE, TRRAP, DSP, ZIC2, CNTN2, EPS8, CARNS1, MYL9, FA2H, TMEM47, SIDT2, CHIC2, UBE2S, RASA1, MAP3K4, REEP6, LINC01088, CNDP1, EVI2B, RBM4, KCNV1, OLFM3, PYGM, RABAC1, DCXR,
LOC100507486, HSD11B1, LOC113230, ANXA3, UGT8, LOC729680, CDKN1C, HSPA2, DPF2, ANLN, SRPX, ZBED8, TMEM64, ALDOA, NKAIN3, SYPL1, AMMECR1L, KLHL15, HADH, C19orf33, RAB1B, GNG11, PPP1R1A, CHST15, SMN2,
GPI, HES4, ELOVL1, NICOL1, NFIL3, HMGCR, YIPF3, NR4A2, BCHE, DIABLO, GSTT2, HEATR5A, LOC100507557, ISLR, ILF2, CDH13, GPNMB, TBCK, LSM7, REEP3, ZNF304, MORC3, VKORC1, KCTD4, FAM221A,
POP5, DHCR7, NR1H2, PPP1R14A, DNLZ, PFN1, LOC283588, TALDO1, SPINT2, C15orf40, FBXO8, RPL18AP3, PIP4K2C, TTR, FZD7, SAP130, SLC24A3, BMP5, RNF166, SIRT1, ATP6V0B, CHORDC1, MRPS2, TMEM98, NR2F2,
AMER2, TPD52L2, UCHL3, PARK7, TIPARP, NUDT5, DEFA3, NIBAN1, SLITRK2, RARRES2, RAB26, SEMA4D, HLA-DQA1, TMEM183BP, WBP1L, CAV1, LRCH2, MAST3, PRDX5, NLGN1, UBA3, SLC31A2, OGN, SEMA3C, AMFR,
DBNDD2, MPLKIP, VIP, ARPC4, CERS2, CMTR2, RHOU, CPOX, STARD4, B3GALT2, RNF138, LYSMD3, ACVR1, SELENOM, TXNDC16, KISS1R, IRF9, GPX1, ARRDC3, ARC, FUBP3, NUCB1, PABPC4, KLF10, MARCHF2,
LOC100286909, WASHC4, SGMS1, SERINC5, EDNRB, FSD1, RRAGB, TMEM100, SMAP2, DHRS3, ABHD8, P2RY12, CRNKL1, MAML2, RAB33A, EIF3G, C16orf89, ABCG2, ID1, MIS12, INPP5A, SLC61A1, ADIRF, GPR17, DNAJB6,
TRAPPC5, C21orf91, ZBTB6, CYBRD1, OPN3, JAM3, DNAJB1, MATCAP2, CPLX2, RNASE1, MOBP, SELENOP, RRAS, KCNJ2, FEZF2, SLC38A2, ZBTB34, CPNE2, C1QC, STIMATE, SLC16A9, SHPRH, RBM4B, CA14, NET1,
OTUD6B, KLC2, TMEM205, NRSN2, PLPP2, TMEM160, KDR, GPR37, GTF2E1, FCGR1BP, CORO1C, CALB1, SLC47A1, PXK, IGFBP6, TAX1BP3, BHLHE40, TPST2, ERMN, CORO1A, CYP51A1, LPAR1, OLFML2B, SERF2, SUDS3,
SGK1, TMSB10, ICE1, KCNK12, SLC9B2, ARL2, BPGM, SEC61A1, GNAI1, RERGL, FABP3, GPR83, PHACTR2, EDIL3, ADAM10, JAM2, ROBO1, ZNHIT1, LRRN1, FRZB, NDUFA8, PEF1, ACOT7, GEMIN5, EXOC8,
LINC00622, B3GAT1, SPHKAP, GSTM5, TRIM52, TMX1, FBLN5, ART3, ASPA, CKS2, SLC16A1, SNAI2, ARRDC4, ZBTB8A, ENPP6, TGFB1I1, DHCR24, MNDA, UNC13B, DAD1, ZDBF2, LOC283357, SHISA6, SERPIND1, ZCCHC8,
PRRG1, EEIG2, CUTA, CAPN3, ELP4, ASB13, DGCR6, MACO1, ADI1, PLN, YTHDF3, TMCC3, PCP4L1, PPIB, MTFR1L, SLC17A6, LRP1B, TWSG1, TMEM235, SPRED1, GGTA1P, INTS2, DACT1, FGL2, PLA2G4A,
FAM107B, STIP1, FKTN, AMD1, LURAP1L, RPN1, SLC16A14, KLF5, CAVIN1, RFTN2, ANO3, TMEM200A, LOC286052, SNX16, ENPP2, LHX2, GJB2, KLHL26, SOX2-OT, PDZRN4, CLDN11, PLPP4, BBS10, SFRP2, SOX8,
CD164, SLC44A1, C1QTNF4, LAMP2, SNX6, PANX1, CYFIP1, OSBPL9, BMPR1A, PKP4, PMEPA1, GOLPH3L, RACGAP1, MIF, NAIP, SLC40A1, OMD, CLEC3B, RPL29, UBE2W, BBS12, SLC6A20, PJA1, C12orf75, HEBP1,
RPL8, PSMB3, FGF1, PDGFC, CRYAB, ISOC1, SELENOS, SLAIN1, DPY19L3, LY6H, CSRP1, SLC12A2, SSR4, COL21A1, EVI2A, MSMO1, MIR100HG, LGALS1, PAIP2B, MRC1

Study: GSE53890
